Organism: Homo sapiens
Source: Enrichr library RummaGEO DrugPerturbations 2025
Set type: genes differentially expressed after treatment with a drug or compound
Resource: https://rummageo.com/

Up-regulated or higher (15):
EIF1, ELOVL5, GARIN6, GPN3, HERPUD1, IGFBP1, ITCH, LONP1, NME1-NME2, PDXDC1, PRSS57, RDH8, SCD, SLC30A5, SRFBP1

Down-regulated or lower (6):
- ACCS (1-aminocyclopropane-1-carboxylate synthase homolog (inactive))
- CD1C (CD1c molecule)
- CSAG1 (chondrosarcoma associated gene 1)
- DPEP3 (dipeptidase 3)
- MRGPRX3 (MAS related GPR family member X3)
- SPINK6 (serine peptidase inhibitor Kazal type 6)

Gene list: GSE234767,GSE234769 0 V 4 COCAINE HUMAN
Study: GSE234767, GSE234769
